Perturbed factor: HNRNPK (DataSet_02_136)
Organism: Homo sapiens
Source: KnockTF
Method: differential expression after knockdown or knockout of a transcription factor or cofactor; direction is not given

Most changed genes, in the source's order (500):
CCL2, PAPPA2, FTCD, PLEK, ZAP70, ANKRD6, PLD4, MIA, MYO1H, COL4A6, KNDC1, CYP2E1, ERMN, RPH3A, FRAS1, UST, NTRK3, DND1, MGLL, ADAMTS10, SLAMF7, GRIK5, HMGA2, MYO1A, GNAT2,
ABHD1, SELENOV, CHRM3, FAT3, DRC3, ARNT2, ATP10D, TMEM125, SLC6A4, UBASH3B, HKDC1, GRM7, SLC4A8, ITGAL, RUNX3, CAMK2B, NT5M, RASGRF1, LYNX1, DNAH2, PLA2G3, EFCAB5, LAMA2, USHBP1, KLHL10,
CD200R1, ATP8B1, PYROXD2, TTC39C, GJA3, DSC1, C7orf33, PDE4D, FAM170B, COL16A1, HHLA2, PHETA2, FSTL4, TIE1, ARHGEF10L, LINC03040, ZNF829, SERPINB10, PCDHGB5, MMP23B, CD93, ABCG2, RAB38, CLIP4, DNAH6,
GPR4, CRISPLD2, ABCC11, ZNF682, VPS37D, CPE, NECTIN1, LIF, PALLD, UNC80, DPYS, ENPP6, SLC18A2, XIRP1, CORIN, CLCN4, ABCC2, LOC100240735, TEKT2, LTBP2, KCNMB4, IQCN, PSORS1C1, ACOT2, LIPA,
DGKI, HPGDS, DSCR9, DMKN, RPS6KA2, PPP4R4, TSHZ3, LRRC49, TNFRSF11A, FGD2, NLGN4X, OR2A20P, CATSPERE, NCF1B, KRT42P, AFP, SLC26A4, ABAT, ECHDC2, CGN, TRAF3IP3, BEST3, COL5A1, XIRP2, CLDN23,
OTOAP1, CHN1, H6PD, ANKRD44, TNFAIP6, GATA4, SPON2, CEACAM21, TFPI2, VCAN, VASH1, CEACAM1, IL11, C1orf21, KLF12, STAT4, LPAR6, DUOX2, ETNK2, SPARCL1, TMPRSS15, ASB5, NSG2, GRAMD2A, RP1L1,
SLIT1, RASL10A, GARIN1B, GREB1, FAAH, GPR156, SPIB, GNLY, GUCY1B2, NOXA1, SERPINB2, KRT222, IL4, MGC16275, FGR, GCM1, SLC26A7, WNT4, ARC, PADI4, LOC100132215, PRAF2, CYP3A43, MUC20, MAP3K13,
TSPYL3, B4GALT6, KCNA7, CNGA1, CIDEB, GHRL, BDH1, FBXO32, DLK2, SIGLEC10, SCARF1, MYLK2, TRPM1, EMX1, SYPL2, IL17RD, ST14, DPYSL4, DISP1, FHIP1A, ABTB2, RAB37, CHST15, OTOP2, KIF19,
LENG9, MMP17, ATL1, TNFRSF9, FAM186B, CXADR, CEACAM19, GSTA2, HSD17B14, EPO, KCNE1, SRRM5, DHRS9, TP73, RAD21L1, CYTIP, TSPOAP1, FER1L4, CNN3, NCAN, SOX13, ZFP28, TNFRSF25, KCNRG, NKG7,
BIRC7, TMPRSS11B, CES1P1, SPACA3, CLEC18C, AKAP13, BCHE, PROX1, FGF23, IL1B, CYP27A1, LRRTM2, SLC5A12, SLC25A27, IL6R, ALOXE3, WDR97, NEU4, TBC1D26, HAPLN3, COL9A1, LAG3, CXCL10, CIMAP1D, LRRC70,
CDRT4, NGEF, CAPN3, RIPK3, RADIL, BICDL2, SBSN, TBC1D3B, TCL6, SNORD22, CHI3L2, GATA5, LCTL, BOLL, SFRP5, TPRN, FOXD1, TMEM92, CROCCP3, RPL23P8, KCP, DUOX1, SPMIP6, RAB34, ZNF709,
A1BG, ANKAR, LRIG1, SLC23A3, CA4, OXCT2, SIGLEC9, IL33R, PLA2G4C, ZBTB16, GCKR, TTC39A, SEMA3G, GNA15, CALCRL, ABLIM1, COL20A1, FGD1, RND3, BMP2, NACAD, SCN7A, DUOXA1, NTN5, RGL1,
SYT14, SPOCK1, CDYL2, TMEM130, SLC23A1, ZNF135, HTR7P1, CLCN1, ANKRD35, PLN, PCDHGA10, CDHR1, RIN1, PRKN, SLC12A8, FZD3, DSG1, IGLON5, ABCB1, COL5A2, NQO2, DNAH3, NKD2, IMMP1L, ITGA6,
FBLIM1, AK7, HSPB8, MYRIP, ERC2, NOTCH2, CDK14, ZNF382, TNFSF4, FAM86B2, SERPINB5, RRAGD, CKM, ENDOU, PC, ARHGEF33, CACNB1, CXCR4, SCNN1D, RSAD2, MYBPHL, CARD18, MGAT5B, ZSWIM4, GBP1,
GABRA2, PLXDC1, GRIN2C, PLB1, LDHD, S1PR1, HSPB7, OR4F21, PXT1, ENTPD8, GDF2, LY6G6F, RFPL4A, LOXL3, JSRP1, PKIG, LRRC32, ZMYND15, NLRP14, SCAMP5, UNC5CL, SYT15, GRK4, TCEA2, ADCY9,
PRR19, CASP4, LRRC25, EEPD1, ATP9A, PKD2, SYNE2, NLRC4, TRIM9, CHST3, DYDC2, RHPN1, SLC1A7, ADCY1, SCARA5, SYCE1, SLC22A13, TDRD6, PNPLA1, ARHGEF37, H1-0, EGFL6, FOXD4L5, HCP5, CD302,
LOC440028, SNX15, ADAM22, DOP1B, SLC16A4, TST, MS4A13, ASAP2, DNAI1, KLHDC1, CTHRC1, ZCWPW2, ADORA2A, SLC4A3, AP1M2, PPP1R1B, MSI1, PRRT2, LGALS4, COL7A1, OVGP1, ADSS1, PALM, ATG9B, GALNT3,
NIBAN3, LOC100294362, CORO2A, HUS1B, IL17RE, ATP5F1D, DPEP2, HNRNPK, MMP11, NPC1L1, EGR2, SHC2, PRR7, TMTC1, TUBA8, IDO2, IGFL4, SPATA31H1, FNDC5, PLAC1, PTGDS, ZFP57, P2RY11, NID2, HBD,
FXYD1, OR6A2, SSC5D, C15orf62, LEMD1, PYGL, SHF, MYLK, SLAIN1, GPSM1, GATA6, MS4A2, SAMD11, EVI2B, KLF4, SLC29A4, MOV10L1, FABP6, NRXN2, MOBP, SLC38A3, MPND, CSTA, ZNF286B, PRSS8,
RAB26, NLRP4, DPYD, ABCA13, DDR2, PCSK9, SLC9A2, CAMK2D, MYL5, SPOCD1, EML1, GIMAP6, ARL4D, KRT79, AFAP1, TTC39B, CRAT, HSPB6, IL32, INSRR, ARAP2, HES2, IGSF9B, IGSF9, CHGB
